Organism: Homo sapiens
Source: Harmonizome dataset LINCS L1000 CMAP CRISPR Knockout Consensus Signatures
Set type: gene perturbation
Association: gene-gene associations by differential expression of gene A following perturbation of gene B
Measurement: gene expression by L1000 assay

Increased expression (250):
BMP4 ADO IGFBP6 XPO7 GULP1 S100P ZNF185 LCN2 DPYSL2 CALB1 RHCG SLC6A14 IPO13 S100A9 FXYD3 MMP12 TACSTD2 SULF1 TSPO CAPG PLBD1 DRAM1 CHAC1 FKBP11 CD9
WASHC4 ANXA6 COG7 ACSM3 CHST15 SLPI COL9A2 TRAPPC3 CSTA MAL S100A8 TNNT1 PKM DHCR24 SIRPA LEFTY1 GPRC5A MYB KDM5D S100A14 EAF2 DACH1 PFKM NUDT4 GSTP1
DNAJC6 BAMBI MBOAT7 SPOCK1 PDZK1IP1 EIF1AY NPIPB3 MAMLD1 SYNE3 CDK14 LTA4H KDELR3 MUC5B SPINT1 STXBP2 PRKCA MZB1 ZFP36L2 CDH16 CAPN1 FLRT3 CRNN KLK11 NEBL MSMB
STK38 PTK2B ENC1 AZU1 SMYD3 BAX SCPEP1 CXCL1 CEMIP SUGCT SERPINB2 CSRP3 TFF1 CRYM FERMT1 ALDH3B1 RBPJ GLUL GUCY2C GALNT14 PENK CDC42EP3 KCNN2 TLE4 SPRR3
SERPINA5 PLK1 MMP1 DPEP1 EFEMP1 KRT13 PDAP1 KLK10 INHBA ARPP19 GPX1 UMOD NCF2 DDAH2 BTF3P11 PNMA2 GATA6 TST PHLDA1 COBL PGM3 TCAF1 PYCARD EFHD1 CETN2
SHB FOXC1 SEMA3B ITFG1 MYL6B TP53I3 VAMP8 SLC15A2 SLC2A10 RNASE2 SCNN1A ID1 AKAP9 SH3YL1 SOCS2 KIAA0930 EHD3 TNNC1 MSLN S100A10 BTK PAPSS1 CKAP4 KCNJ15 MUC1
SNX7 MME BPGM PI3 SEL1L3 CRELD2 EGF HAS2 STK39 ROGDI LPCAT1 NEDD4L RANBP9 ATP6V1F EPB41L1 ERBB4 KLK13 PPP3CA LTBP1 RNASE3 CRABP2 FHOD3 VNN1 SMAD6 CEACAM6
RPS4Y1 FGFR3 CXCL3 ACOT7 BST1 ARHGEF18 AOC1 VCAN KLK12 EPHB4 AMOTL2 LAMTOR5 DNAJC7 RBM34 OPTN MYO5C RASGRP1 CLIC3 FXYD2 DNAJB9 SLC1A5 SMAGP PDP1 PCTP COL11A1
CTBS EHF SLC6A8 RHBDF1 COPS7A S100A7 CRYBG1 PRKCZ EPS8L2 ARHGEF10 DNAJC12 SLC14A1 LRRC8D CREB3L2 ZFYVE9 SOSTDC1 CA2 SLC12A1 LPIN1 ALDH3A2 LRBA MICAL1 FOLR1 PPP1R3C SLC2A5
DACT1 ANXA11 PDE4DIP OSBPL1A NBEAL2 LTF ZBED2 STX3 CAPN3 TMPRSS11D RNF167 AP1S1 COBLL1 FLNA CRISP3 IL1RN HK3 ITGB7 COQ8A DDN AHCYL2 PGD IVNS1ABP ANXA3 COL9A3

Decreased expression (250):
SPARCL1 LSM5 LYZ RGS5 ITM2A LGALS13 HSPB1 A2M SSBP2 TGFBI APOLD1 CLEC2B FCGBP UCP2 VWF AKR1B10 COL15A1 PLIN2 CD36 GIMAP6 GPR183 FABP4 CXCL14 C1QA RBM3
COL6A2 CCL19 CD163 RNASE1 PDLIM3 GIMAP5 BEX3 ACKR1 CEBPA RGS1 CHN2 PLXDC1 SELENOP CCNB1 RTN1 ADIPOQ IKBKE PLVAP NRN1 SCD5 CD93 CDH5 ADAT1 MCAM MAN2A1
REEP1 SPRY1 ASPH CLDN5 GNG11 HEY1 PLIN1 SCGB1D2 FOXF1 MT1M HMGCS1 ABCG2 LAMA4 EDNRB PPARG ENPEP PCDH17 EGLN3 HSPB8 ADGRF5 MEN1 STXBP6 RNASE6 PLA2G2A CLPX
STAB1 CPVL COL6A3 IFI44 INSR MPPED2 DUSP5 PTP4A3 C1QB LIMS1 LYVE1 C3 PLPP1 HLA-B OLFM1 THBS4 MTUS1 CPM PXDC1 ACTG2 SAMSN1 C1S SLCO2B1 CPE FZD6
F2R IGF2BP3 COL18A1 TSC22D1 ABHD3 ARHGDIB ADM PIP GPX3 NES EDN3 GNG12 FABP5 SHOX2 GRAMD2B DNAJA3 PPP1R2 F2RL1 SYNM SCGB2A2 SKAP2 MAP3K7CL CD209 PCSK1 ADA
ERBIN DSC1 FBXO11 CD53 SERPINB9 ELOVL5 ITPRID2 GNA11 INPP5A MRPS30 BCHE CHIC2 TFPI PCK1 NNMT TMEM204 MCF2L CHP2 CXADR NTRK2 FABP1 UGT2B28 MSX1 S1PR1 NUP85
ADH1B AGT SLC43A3 MYLK CYTL1 CPS1 EGR1 PLA1A SDC3 TMT1A MYH11 ADAP2 PIP4K2A IGFBP1 RUFY3 PDE3B DST PRELID3B AQP1 SCGN TYROBP LPAR6 SPON1 MGP RASIP1
GABRE IER2 CRY1 PCSK5 GCLC TAC1 PTGS2 ADGRG2 ABCA8 TRAT1 MTTP APOB SASH1 PLOD2 DCLK1 FYB1 CHST1 C3AR1 FOSB LMO3 STK10 PAQR3 ARHGAP29 SLC20A1 CHN1
RAMP3 HOMER1 S100B CILP RRAGA ANXA1 COL3A1 CSF1R SELENOW PMP22 OPHN1 TRIM9 TXNDC9 CLIC2 CLDN4 ERAP1 SERPINF1 OSTM1 SYNGR2 ITK KCNK3 LY96 LHFPL6 TCF7 CIDEC
ARAP2 CNN1 SPAG16 KRT20 LDLRAD4 PAX6 APLNR LIPG MCCC2 BTBD3 CREM CAV1 P2RY14 CP YWHAB SIGLEC1 GIMAP4 RGCC SPRY4 BUD23 MMP19 CLCA1 RGS16 SRGN NPM3

Set: CA14
carbonic anhydrase XIV. Carbonic anhydrases (CAs) are a large family of zinc metalloenzymes that catalyze the reversible hydration of carbon dioxide. They participate in a variety of biological processes, including respiration, calcification, acid-base balance, bone resorption, and the formation of aqueous humor, cerebrospinal fluid, saliva, and gastric acid. They show extensive diversity in tissue distribution and in their subcellular localization. CA XIV is predicted to be a type I membrane protein and shares highest sequence similarity with the other transmembrane CA isoform, CA XII; however, they have different patterns of tissue-specific expression and thus may play different physiologic roles. [provided by RefSeq, Jul 2008] (NCBI Entrez Gene Database, 23632)
Link: https://ncbi.nlm.nih.gov/gene/23632
